Organism: Homo sapiens
Source: Harmonizome dataset LINCS L1000 CMAP CRISPR Knockout Consensus Signatures
Set type: gene perturbation
Association: gene-gene associations by differential expression of gene A following perturbation of gene B
Measurement: gene expression by L1000 assay

Increased expression (250):
APOD, FN1, SRPX, PROM1, ZNF721, NPIPB3, SYNM, NOTCH2NLA, SOBP, DLK1, BRD2, RPS4Y1, GOLGA8H, PEG10, ATP1A2, IFI6, GNAS, GPM6B, HSPA1A, SCGB2A1, TATDN2, MRPS16, ASRGL1, GREB1, GOLGA8A,
TIMP4, TGFBR3, A2M, PRR11, PEG3, MATN2, HAUS2, ZNF160, CASP2, TFPI2, PTN, PCDH9, MMP7, NFIB, THBS4, PBX1, MYBPC1, ACTG2, CSAD, EDNRA, MSMB, SGCE, TFAP2C, MGP, COCH,
SCUBE2, DLG5, PKD1P1, LGALS1, EIF5A, DES, PBX3, ATP8B1, COL9A3, COG7, SAMD4A, SORBS1, SCRG1, G0S2, PIP, KLHL41, BCHE, MPPED2, PDGFRA, ZIC1, ATP2A2, IRS2, NUCKS1, TUBA1A, FBXW12,
USP7, F3, NRIP3, MAOA, SCN3A, NAP1L1, PHLDA1, SLC26A2, AHNAK, ALCAM, TRPS1, TACSTD2, AGR2, PTP4A3, EPCAM, ANKRD11, PDGFC, MAF, COQ8A, TCF7, GPM6A, ITPKB, COL6A3, NPIPA1, ARHGAP29,
INAVA, GAD1, MSLN, ARHGEF40, CYP1B1, SCGB2A2, THBS2, ZW10, MYH11, BBX, HELLS, MUC16, TNNT1, HMGCS1, IGFBP5, MAGED1, OGN, SYNGR3, PRSS21, SLC75A1, ACTA2, CDH2, NID2, FHL1, TMSB15A,
NKX2-2, VCAN, NFAT5, ACTA1, ECM1, MMP16, MEIS1, CHRDL1, ABHD2, DIP2A, IL17RB, SPAG16, VCL, FABP4, NEFH, SEMA5A, CDKN1B, GTF2H3, TSPYL5, LCP1, ACAT2, PDLIM3, WIF1, SERINC5, DKK1,
ALDH5A1, IRS1, ARID4A, SLC24A3, CROCCP2, BASP1, SOX10, SPARC, MYL2, NBPF10, MYL1, ZNF611, ALDH1A2, SCD5, TRIM14, ARL6IP1, BAD, CYP4B1, KRT23, AQP1, DEGS1, SFPQ, DMD, GPR19, MLF1,
NRCAM, KIF1A, COL6A2, ADCY1, WFS1, CAND2, ANXA6, MED13L, PITX3, SFRP1, CREBBP, TKTL1, USP32P2, TMEM100, TPPP3, MOK, NR2F2, GPRC5B, CA10, MYBL1, NOVA1, ABAT, REV3L, ZBTB20, ZBTB10,
PNMA8A, LDLRAD4, PAMR1, COL9A2, ZNF512B, SMPX, GPR17, CLEC11A, EYA2, CRABP1, SSPN, GABRP, ATP5F1E, PKNOX2, MAGED2, BMP7, SLN, NTRK2, CXADR, SPINK2, GUSB, WWTR1, TMEM255A, SERPINA6, PDPK1,
TMX4, CILP, SPON2, SLC6A1, PCP4, PMP2, COL2A1, MAOB, LMCD1, RAMP1, ATP5MC2, NUTF2, MAP9, RUFY3, ZFP36L1, PLCB1, ANP32B, STT3A, ZMIZ1, ESR1, MT1M, CTSD, POLR1B, LAMB1, CKM

Decreased expression (250):
CTNND1, CXCL9, CXCL13, S100A9, CA2, CXCL11, ZDHHC6, CXCL10, RHOB, PI3, VCAM1, IL32, SERPINB1, ADAMDEC1, MET, TMEM176B, GBP1, TPM4, NAT1, LGALS2, CD55, GBP2, CITED2, CEACAM6, ENPP2,
PDZK1IP1, FUCA1, IDO1, MALL, C1QA, AKR1C3, CD2, GZMK, GZMA, RAB32, S100A7, SMPDL3A, MS4A6A, S100A8, CLTB, H1-0, CD8A, AOC1, H2AC6, PLS3, RARRES2, KRT16, TMEM176A, SERPING1, LYZ,
SAMSN1, PDCD10, ADSL, PRF1, CD40, DHRS9, CCNB1, AURKB, ANPEP, FZD5, DYNLT1, TNFSF10, HSD11B2, B3GNT2, JCHAIN, ADI1, CD69, PSMD10, HNMT, CEMIP, MYCL, CST7, CXCL12, RPS5, PSMB3,
CCL19, COG2, S100A12, LGALS13, SELENOP, C1QB, BANK1, SLAMF7, EZR, SPRR2B, STK17A, LIMA1, CYTIP, SPINK4, LEPROTL1, TXNDC9, DSE, H1-2, MMP12, POU2AF1, DSP, GNAO1, IFI30, VAMP5, DCK,
GOLM1, HCP5, CLCA4, BSG, IL15RA, SCEL, FSTL3, CYP11A1, GALNT1, ELL2, NEDD9, TCEAL9, AIM2, ALDH2, KRT20, DRAM1, EAPP, RBM3, SLC27A2, LY96, GZMB, MCOLN1, ANXA3, BPGM, SPRR1A,
ZG16, UXT, MAL, PON3, S100A2, MYO1D, AMDHD2, CDA, PLVAP, CD74, GSTO1, SMCO4, IPCEF1, MNDA, TPST2, ITK, TOX3, CEACAM7, TCL1A, CD3D, CIAO3, HBD, SEMA3B, SLCO4A1, TNFAIP1,
KDELR3, EREG, CST6, FARSA, EGLN3, ATP6V1E1, GAA, JMJD6, FLNB, TMEM126B, RHOA, NHERF1, RANBP1, CAMK2N1, SELENBP1, INSIG2, HLA-DPA1, FCER1A, OSBPL3, IL18, ALPL, ATG5, CD48, CCNB1IP1, RAB38,
TGFBR2, GATM, HPRT1, STON1, TFEC, GLS, H2BC9, CASP5, IMPA2, IDH3A, MGAM, PRDX2, GPX1, PSMB1, LTF, F2RL1, YWHAH, PEX3, RAB9A, WARS1, SERPINB9, ANO10, IL1R2, YIPF5, SERPINB4,
HSPA4, XCL1, CYB5A, DNASE1L3, CASP1, SLC30A5, CHMP5, SSBP3, IRF8, MAP7, MAT2B, CAPZA2, RIMS3, ALDOA, LGALS4, STX7, LCK, EGR3, EVI2A, PERP, CASP4, HLA-F, EPHB2, HPCAL1, PHACTR2,
PDGFD, ETHE1, CHAC1, GCNT1, RAB20, TOR4A, FGL2, CCL5, EGR1, CCR7, IGSF6, MXI1, GZMH, YAP1, TSPAN6, SLC16A1, FGGY, SPRR1B, PSMA6, RHCG, CDHR5, DFFA, DEPP1, SNAP23, HPGDS

Set: USP28
ubiquitin specific peptidase 28. The ubiquitin-dependent protein degradation pathway is essential for proteolysis of intracellular proteins and peptides. Enzymes that remove ubiquitin from ubiquitin-conjugated peptides, like USP28, affect the fate and degradation of intracellular proteins and are essential for maintenance of cell-free ubiquitin pools (Valero et al., 2001).[supplied by OMIM, Mar 2008] (NCBI Entrez Gene Database, 57646)
Link: https://ncbi.nlm.nih.gov/gene/57646
